# Nlrc4 Inflammasome Autoinflammation Recurrent GSE57253 1

Organism: Homo sapiens
Source: Enrichr library RNAseq Automatic GEO Signatures Human
Set type: genes differentially expressed between conditions of a GEO RNA-seq study

Up-regulated or higher (250):
SCART1, CACNA2D2, SS18L1, RTL5, NCAM1, SNX30, MPV17L, TRIO, TP53BP1, GOLGA8R, WDR17, KIT, PHLPP1, AC021021.1, ANKRD20A11P, ZBTB16, ZKSCAN1, INSYN2B, ASH1L, RSF1, DST, RAPGEF2, PDPR, SEMA3C, NPC1,
SLC4A10, AF011889.5, BCOR, CYP24A1, RP11-235E17.2, RRN3P2, VPS13D, NR4A2, PPM1H, DNAJB5, SMG1P3, SYCP2L, MFN2, DMKN, PHF2, B3GNT7, TLR3, COL24A1, IQGAP2, SLC2A14, ANO6, KAT6B, NHS, PHLDB2, CNTNAP3,
ADCY9, NOMO3, HBZ, JAG1, VPS13B, A2M, HIPK2, HERC1, BAIAP2, CRYBG3, NIPBL, ANKRD36BP2, F2R, ZBTB21, SCARA5, GUSBP4, HMBOX1, EREG, BIRC6, ITGA9, AC011043.1, USP43, FAT4, ARID1A, SPECC1L-ADORA2A,
HEATR5A, MYO5A, BMS1P2, DLG5, DTHD1, TSPEAR, CYP3A5, CDC42BPB, PLLP, ADCY7, MTCL2, LRRFIP1, UVSSA, ATRX, TACC1, AR, CTC-281F24.5, DPYSL4, KRT73, SPDYE18, CTD-2054N24.1, KCNK10, RP11-47G11.2, ZKSCAN2, AC105052.1,
EP300, ATP2B1, P3H3, ATF7IP, CYTH3, FAM106A, MYO9A, PRR14L, ZNF469, LSM12P1, KRT5, RASD1, LGALS9B, VIPR2, WWC2, RP11-98J23.2, EIF4EP1, ZBED6, AGPAT4, MED1, BOD1L1, AKR1C7P, SIK2, NSD1, ZC3H13,
FRYL, BTG1P1, SMG1P6, UBR5, RP11-544M22.13, PCDH1, CYP2D8P, COLQ, PHEX, ULK2, ZBED2, JARID2, KIF27, SCRN1, RPS6KA5, SETX, TNFRSF21, IL12RB2, AKAP9, KIAA1328, ERCC6, RAB11FIP1P1, GLRA2, ANKRD44, TCAF1,
SPEN, PIK3R4, ARK2C, AUTS2, CUX2, RP11-274B21.1, DGKK, TEK, POM121B, SMG1P2, CH17-296N19.1, NCR3LG1, PLCB1, AFDN, TRDV2, BPTF, SIGLEC17P, XYLT1, GPR135, GOLIM4, EP400, SNX19, ARHGEF10, INPP4A, PHC1P1,
SDK1, LAMA2, KRT86, PRRC2C, PALLD, KCNA5, PMS2P7, PDZD2, ZMIZ1, AOC2, KRT8P46, ATG2B, LGR6, B4GALT6, H4C16, ENC1, NCEH1, FOSB, ZFHX3, AHNAK, ASPNAT, TRGV9, AL078584.1, DAG1, HERC2P10,
LUZP1, COLGALT2, WNK1, SIK3, SH3BP4, DNAAF9, NTN4, PZP, BLTP1, ADAM12, CCDC88A, GPM6B, SON, POMK, DNMBP, TEX101, ANXA8, ECM1, TMPPE, NAP1L4P1, PTGS2, AGAP1, BMS1P1, HIVEP1, AC092881.1,
ITPR2, CDHR1, NSFP1, HEG1, RET, ANGPT1, SNX19P3, PHF20, JAKMIP3, CEP350, ZDHHC11B, RP11-1415C14.4, DIP2A, TAF4, CTD-2331H12.8, DNASE1L3, CRIM1, KMT2C, CACNB4, SYNE2, UBR3, EPHA2, RP11-252A24.2, AOC3, EMSY

Down-regulated or lower (250):
AB019441.29, AC004453.8, AC007325.1, AC007365.4, AC022210.2, AC090498.1, AC233755.1, AC241585.1, ACAA2, ADORA2A, AHCY, ALKBH7, ALYREF, ANAPC15, ANAPC16, APRT, ARL6IP4, ATP5F1A, ATP5MC1, ATP5MC2, ATP5MC3, ATP5PD, ATRAID, BACC1, BEX3,
BTF3, C19orf53, C9orf40, CCDC85B, CD274, CD8B, CH17-12M21.1, CHCHD1, CHCHD2, CHCHD4, CHMP4A, CLPP, CLTA, CNPY2, COA3, COA8, COPZ1, COX4I1, COX5A, COX7A2L, CTA-351J1.1, CTD-2287O16.1, CUTA, DGUOK, DIABLO,
DNPH1, DRAP1, ECE2, ECSIT, EDF1, EEF1A1P14, EEF1A1P22, EEF1A1P36, EEF1A1P5, EEF1A1P9, EIF2S2, EIF3F, EIF3H, EIF3K, EIF5A, EMC4, ERGIC3, ERP29, ESD, ETFB, F8A1, FABP5P7, FAM27E3, FAM32A, FAU,
FCGR1A, FCGR1BP, FCGR1CP, FGF23, FHL2, FUNDC2, GADD45GIP1, GLRX5, GMDS, GTF2E2, GTF3A, GTF3C6, H2AZ1, HCST, HMGN2, IFI6, IFITM1, IFITM3, IFITM9P, IGBP1, JTB, KRTCAP2, LCMT1, LSM12, MAD2L1BP,
MCTS1, MED19, METTL23, MIF, MMACHC, MND1, MRPL11, MRPL53, MRPL57, MRPS15, MRPS24, MT-ND3, NAA38, NACA, NACA4P, NDUFAB1, NDUFB9, NDUFC2, NDUFS3, NDUFS6, NDUFV2, NEDD8, NEDD8-MDP1, NHP2, NKAP,
NME1, NME2, NOL7, NOP53, NSMCE1, NTAN1, NUTF2, OST4, PDAP1, PDCD5, PEX11B, PFDN1, PFDN2, PHB2, PIGC, PNP, POLR1D, POLR3K, PPA1, PPA2, PPIAL4E, PPIAP31, PPIB, PRDX4, PRRG2,
PSMB1, PSME1, PSMG2, PTRHD1, PUS3, PYM1, RACK1, RGS10, RP11-12A20.4, RP11-314A20.1, RP11-353H3.1, RP11-435F13.2, RP11-571F15.3, RP11-61L23.2, RP11-762I7.5, RP11-832N8.1, RP11-983G14.3, RPL10, RPL12, RPL13, RPL14, RPL15, RPL18A, RPL19, RPL23A,
RPL23AP42, RPL23AP96, RPL28, RPL29, RPL32, RPL32P29, RPL37, RPL37A, RPL38, RPL4P2, RPL7A, RPLP0, RPLP1, RPLP2, RPS11, RPS12, RPS13, RPS15, RPS15P5, RPS16, RPS19, RPS2, RPS28, RPS2P7, RPS4XP1,
RPS5, RPSAP54, RPSAP61, RPSAP8, RRAGA, RTRAF, SEC61G, SHLD1, SKP1, SLC25A5, SLC25A6, SLC50A1, SNRNP35, SNRPD3, SNRPF, SNU13, SOD1, SPCS1, SRRD, SRSF9, SSBP1, SSR2, SSR4, STEEP1, SUMO2,
SUMO3, SVBP, TBCA, THOC7, TMED3, TMEM183A, TMEM238, TMSB10, TMSB4XP4, TOMM22, TRIR, TSKS, TXNL1, TXNL4A, UBE2D2, UBXN1, UQCRFS1, UQCRFS1P1, UTP18, UXT, ZDHHC4, ZNF410, ZNF511, ZNF581, ZSWIM1

Study: GSE57253
